Organism: Homo sapiens
Source: Harmonizome dataset LINCS L1000 CMAP Signatures of Differentially Expressed Genes for Small Molecules
Set type: small molecule perturbation
Association: gene-small molecule associations by differential expression of gene following small molecule perturbation
Measurement: gene expression by L1000 assay

Increased expression (85):
- 1060P11.3
- ACTA1 (actin alpha 1, skeletal muscle)
- ALDH1A1 (aldehyde dehydrogenase 1 family member A1)
- ANXA3 (annexin A3)
- AREG (amphiregulin)
- ARHGEF2 (Rho/Rac guanine nucleotide exchange factor 2)
- ASNS (asparagine synthetase (glutamine-hydrolyzing))
- ATF3 (activating transcription factor 3)
- ATP6V1D (ATPase H+ transporting V1 subunit D)
- BHLHE40 (basic helix-loop-helix family member e40)
- BIN1 (bridging integrator 1)
- CAPG (capping actin protein, gelsolin like)
- CCN2 (cellular communication network factor 2)
- CELF2 (CUGBP Elav-like family member 2)
- CFLAR (CASP8 and FADD like apoptosis regulator)
- CHI3L1 (chitinase 3 like 1)
- CKM (creatine kinase, M-type)
- CLIC4 (CLIC family member 4)
- CRISP3 (cysteine rich secretory protein 3)
- CYBRD1 (cytochrome b reductase 1)
- DAB2 (DAB adaptor protein 2)
- DAPK1 (death associated protein kinase 1)
- DDIT4 (DNA damage inducible transcript 4)
- DUSP4 (dual specificity phosphatase 4)
- EDF1 (endothelial differentiation related factor 1)
- EFNB2 (ephrin B2)
- EPHB2 (EPH receptor B2)
- EZR (ezrin)
- F2RL1 (F2R like trypsin receptor 1)
- FCGBP (Fc gamma binding protein)
- FGFR3 (fibroblast growth factor receptor 3)
- FLNB (filamin B)
- FN1 (fibronectin 1)
- GAS1 (growth arrest specific 1)
- GDF15 (growth differentiation factor 15)
- HMOX1 (heme oxygenase 1)
- HNRNPL (heterogeneous nuclear ribonucleoprotein L)
- IFRD1 (interferon related developmental regulator 1)
- IL6ST (interleukin 6 cytokine family signal transducer)
- IQGAP1 (IQ motif containing GTPase activating protein 1)
- ITM2A (integral membrane protein 2A)
- KLF5 (KLF transcription factor 5)
- KLF6 (KLF transcription factor 6)
- KLHL21 (kelch like family member 21)
- LCN2 (lipocalin 2)
- MAFF (MAF bZIP transcription factor F)
- MBNL2 (muscleblind like splicing regulator 2)
- MMP12 (matrix metallopeptidase 12)
- MSRB2 (methionine sulfoxide reductase B2)
- MTUS1 (microtubule associated scaffold protein 1)
- MUC5B (mucin 5B, oligomeric mucus/gel-forming)
- MVP (major vault protein)
- NEAT1 (nuclear paraspeckle assembly transcript 1)
- NEBL (nebulette)
- NQO2 (N-ribosyldihydronicotinamide:quinone dehydrogenase 2)
- NRCAM (neuronal cell adhesion molecule)
- NUPR1 (nuclear protein 1, transcriptional regulator)
- PDGFD (platelet derived growth factor D)
- PHGDH (phosphoglycerate dehydrogenase)
- PLA2G2A (phospholipase A2 group IIA)
- PLPP3 (phospholipid phosphatase 3)
- PSAT1 (phosphoserine aminotransferase 1)
- PTPN12 (protein tyrosine phosphatase non-receptor type 12)
- RAP1GAP (RAP1 GTPase activating protein)
- RRAGD (Ras related GTP binding D)
- S100P (S100 calcium binding protein P)
- SAT1 (spermidine/spermine N1-acetyltransferase 1)
- SAV1 (salvador family WW domain containing protein 1)
- SEMA3B (semaphorin 3B)
- SLC75A1 (solute carrier family 75 member 1)
- SLC7A11 (solute carrier family 7 member 11)
- SOX4 (SRY-box transcription factor 4)
- SOX9 (SRY-box transcription factor 9)
- SPATS2L (spermatogenesis associated serine rich 2 like)
- SRPX (sushi repeat containing protein X-linked)
- TFF3 (trefoil factor 3)
- TGFBR2 (transforming growth factor beta receptor 2)
- THBS4 (thrombospondin 4)
- TPM4 (tropomyosin 4)
- TSKU (tsukushi, small leucine rich proteoglycan)
- TSPAN8 (tetraspanin 8)
- UPP1 (uridine phosphorylase 1)
- VAT1 (vesicle amine transport 1)
- VEGFA (vascular endothelial growth factor A)
- WSB1 (WD repeat and SOCS box containing 1)

Decreased expression (55):
TOP2A GNAS RGS4 LOC100505650 NPTN SEMA5A NTS MKI67 KRT19 TSC22D1 POU2AF1 RFC5 MAGEA3 HSPA8 LPAR6 SNX10 RAD23B CDH6 FAM234B PRKACB NR2F2 KIF20A CXCL12 KCNS3 CDK1
IGHM APOBEC3B RRM2 HMGN3 HMMR TOB1 TRDV3 COMMD8 RTN1 BIRC5 PIK3R1 MAGEA12 MAGEA6 GAGE3 EVL CMAHP CCNB2 CCNA2 DNAJC12 ARHGAP29 POLG2 TUSC3 CEMIP TRD THAP11
CDKN1B PCLAF INPP5A NCAPH IPO13

Set: BRD-K15716662_-666_MCF7_24.0_h_10.0_um
